Gene list: CPC006 VCAP 24H-cot-10b-44.4
Species: Homo sapiens
Database: Enrichr library LINCS L1000 Chem Pert
Set type: genes differentially expressed after treatment with a drug or compound
Resource: https://clue.io/

Up-regulated or higher (110):
AAK1, AASS, ABCA5, ABCA6, ABCF3, ADAMTS7, ADAMTS8, ADH5, ADSL, AGO2, AICDA, AKR1C2, ALDH18A1, ANK1, APMAP, APOE, ARHGEF3, ARID1A, ARID5B, ASCL3, ATF2, ATN1, ATP5F1D, ATP5MJ, ATXN10,
BAIAP2, BAIAP2L2, BET1, BMP7, BTN3A2, C6orf15, C6orf62, CALU, CAV2, CBLL1, CCDC92, CCT8, CD209, CD47, CDC14B, CDC25B, CDKN2D, CERS4, CHD4, CNPPD1, COCH, COLGALT2, COPZ1, COQ8A, CPNE3,
CRBN, CREB1, CYP3A43, DCAF11, DMPK, DNAH6, DTNA, EHD1, EYA2, FDFT1, FLJ42627, GABRB3, GADD45B, GHRHR, GNRHR, GRIK1, GTF2H2B, GUF1, HAVCR1, HDC, HLA-DRA, HLF, HSD17B11, ITGB5, KCNJ5,
KCNQ1, KIF2A, KIF5B, KLHL22, LAMB4, LHCGR, LHX3, LINC00472, MAP2K3, NOP14-AS1, NOX4, NPHP4, NPY, NVL, OGFRL1, OGT, OTUB1, PLCE1, POP4, PTK2B, RAC2, SERPINA1, SLC35A1, SMAD3, SPAG7,
SYK, TANK, TCP11L1, TGFB2, TMEM106C, TMEM230, TP53, XBP1, ZNF33B, ZNF512B

Down-regulated or lower (86):
ACSBG1 ADAM28 ADRB2 ADSS2 AKAP9 AMD1 AMH ANXA2 APC2 ARL6IP1 ASGR2 ATP2B3 ATP6V1D ATP7A AURKA BNIP3L BRCA2 CABIN1 CACFD1 CASP2 CBLB CCL17 CD4 CD80 CD86
CDC25A CDC42 CER1 CFAP69 CIB2 CISD1 CMA1 CSTF1 CYP1A1 CYP2C9 DAXX DENND6B DICER1 DLK2 DOK2 DUSP3 DUSP4 EED EGFR EIF1 ESRRA ETNK1 FGFR2 FKBP4 FOXD2
FPGT FRMD4B GABPA GFI1B GMDS GRB10 H2AZ2 HNRNPH2 HTR2C IKBKB IL27RA KYAT3 LAGE3 LYRM1 MAP1LC3B MMP1 MYL9 NGRN NIBAN1 NPC1 PDE4DIP PIP4K2B PLEKHH3 PRKACA QTMAN
SHTN1 SMARCA4 SMNDC1 STAT5B TIMM17B TRAM2 TRAPPC6A TRMO UBE2L6 ZNF821 ZNF862
